A549 PRACINOSTAT 1ΜM 72H
Homo sapiens, Enrichr library Sciplex Drug Perturbation Signatures 2025

Set type: genes differentially expressed after treatment with a drug or compound
Resource: https://jaspar.elixir.no/

Up-regulated or higher (500):
AAK1, ABHD2, ABTB3, ACADVL, ACTG1, ACTN4, ACYP2, ADAM22, ADGRG6, AEBP2, AFF1, AGTPBP1, AHNAK2, AKAP13, AKAP9, AKR1B1, AKT3, ALCAM, ANKIB1, ANTXR1, APLP2, APP, APTX, ARHGAP12, ARHGAP26,
ARHGAP32, ARHGAP5, ARHGAP9, ARHGEF3, ARID5B, ARIH1, ARL4C, ARMH1, ATF6, ATF7IP, ATP1B1, ATP2B1, ATP5F1E, AUTS2, BABAM2, BBS9, BBX, BCAM, BICD1, BIRC3, BMERB1, BOD1L1, BORCS5, BSG, BTG1,
C3, CACUL1, CADM1, CADM2, CALM1, CALR, CALU, CAMK1D, CAMK2G, CAMKMT, CAPZB, CAVIN1, CCDC33, CCDC57, CCDC88A, CD46, CD59, CDC42BPA, CDC50A, CDH2, CDK6, CEACAM6, CEMIP2, CEP290, CFAP44,
CFTR, CHD4, CHGB, CHST11, CKAP4, CLEC16A, CLU, CMSS1, CMTM8, CNKSR3, COL12A1, COL4A5, COL4A6, COPA, COX4I1, COX6A1, CPEB4, CPM, CRIM1, CSNK2A2, CSTPP1, CTSA, CTSB, CTSD, CUX1,
CXXC1, CYP24A1, CYTH1, DAAM1, DCAF10, DCBLD2, DENND4A, DHX57, DISC1, DLC1, DNAH14, DNAH7, DNAJC1, DNM3, DOCK3, DOCK4, DOCK5, DST, DYNC1H1, DZIP1, EDA, EEF2, EGFR, EGR1, ELL2,
EML4, EML6, ENAH, ENOX1, ENSA, EPAS1, ERBB4, ERC2, EXOC6B, EXT1, FAAH2, FAF1, FAM107B, FANCC, FAT1, FBN2, FBXL20, FGD6, FGF13, FMN2, FMNL2, FN1, FNDC3B, FOXN3, FOXO1,
FOXP1, FRMD5, FSTL4, FTO, FYN, GCC2, GDA, GDE1, GDPD1, GLS2, GNPTAB, GOLGB1, GRB2, GRN, GSPT1, GTF2E2, H2BC5, HERC1, HERC4, HIBADH, HIBCH, HIP1, HLTF, HS2ST1, HSDL2,
HSP90B1, HSPA5, IER3, IGF1R, IGF2R, IL6ST, INVS, ISG20L2, ITGA2, ITGA3, ITGAV, ITGB1, ITGB4, ITM2C, ITPR2, ITPRID2, KCNH7, KCNQ3, KDM5B, KIDINS220, KIF5C, KLHDC10, KLHL29, KMT2C, KSR2,
KTN1, LCOR, LIMA1, LIMCH1, LIPH, LRBA, MACF1, MACROD2, MAGT1, MAML2, MAML3, MAN1A2, MAN2A1, MAP1B, MAPT, MARCKS, MBNL1, MBOAT2, MDM2, MDN1, MED13L, MEGF8, MEIS2, METAP2, METTL15,
MFGE8, MKLN1, MKNK2, MLEC, MON2, MPP2, MRC2, MRPL13, MT2A, MXI1, MYCBP2, MYH9, MYO1B, MYO1E, MYO9A, NBEA, NCAM1, NCEH1, NCOA7, NEBL, NHS, NKD1, NME7, NMNAT2, NR4A1,
NR6A1, NRG1, NRP2, NTN4, NTS, NXN, OLA1, OS9, OSBPL8, OSMR, OTUD7A, PABPC1, PARD3, PARD3B, PAWR, PBX1, PBXIP1, PCLO, PCM1, PCNX2, PCYOX1, PDCD6IP, PDE3A, PDE4B, PDGFC,
PDIA4, PDK4, PDZD8, PEG10, PGM2L1, PGRMC2, PHACTR2, PHLDB2, PIBF1, PICALM, PIGM, PIK3CA, PKM, PLCB1, PLCE1, PLD3, PLEKHA5, PLEKHM3, PLOD2, PMEPA1, POLR2L, PON2, PON3, POU2F1, PPCDC,
PPFIBP1, PPM1E, PPM1G, PPM1H, PPM1L, PPP3CA, PRAG1, PRICKLE2, PRKCSH, PRKD1, PRKD2, PRKN, PRSS23, PSD3, PSMD1, PTBP3, PTCD3, PTEN, PTGS2, RAB11FIP1, RAB31, RAB3B, RAB3IP, RABEP1, RABGAP1,
RABGAP1L, RACK1, RAD51B, RALGAPA2, RANBP17, RB1CC1, RBM20, RBMS1, RDX, RERE, RFX3, RHOBTB1, RIMS2, RNF216, RNF220, RNF24, RNF43, RNFT2, ROBO1, ROCK2, RORA, RPL11, RPL13A, RPL18, RPL26,
RPL28, RPL3, RPL31, RPL38, RPL7A, RPL8, RPLP0, RPLP1, RPS16, RPS18, RPS19, RPS2, RPS21, RPS24, RPS3, RPS4X, RPS6KA5, RPS7, RPS8, RTN3, RTTN, SAMD12, SAMD4A, SAMD4B, SARAF,
SBNO1, SCGB1D1, SCGB2B2, SCN9A, SDK1, SDK2, SECISBP2L, SEL1L, SELENOI, SEMA3C, SEPTIN11, SERINC5, SERPINE2, SEZ6L2, SFMBT2, SFRP1, SFTPA2, SIK3, SKAP2, SKIC3, SLC23A1, SLC2A3, SLC35D4, SLC35F5, SLC7A2,
SLFN5, SLIT3, SLMAP, SMAD2, SMAD3, SMAD5, SMURF2, SMYD3, SNX29, SORL1, SOX4, SOX6, SPATS2, SPIRE1, SPRED2, SSBP2, SSR1, SSR2, ST6GALNAC3, STAT3, STC1, STK33, STOX2, STRBP, STT3B,
STXBP5, SYNJ2BP, SYT1, SYTL2, TAMM41, TANC2, TAX1BP1, TBC1D16, TCF7L2, TEAD1, TESC, TFPI2, TGFBI, TGFBR3, TGIF1, TGM2, TGOLN2, THOC2, TJP1, TM7SF3, TMBIM6, TMCC1, TMEM106B, TMEM178B, TMEM245,
TMTC2, TMTC3, TNFSF15, TNIK, TNKS, TNRC6B, TOM1L2, TOMM20, TPR, TPT1, TRAPPC9, TRIO, TSPAN14, TTC1, TTC3, TTLL7, TXNIP, UACA, UBE2E2, UBE2H, UBR5, UGGT1, UGGT2, UNC13A, UNC5D,
UPF3B, USP25, USP49, USP8, UTRN, VCL, VEZT, VMP1, VPS13C, VWA8, WDPCP, WDR26, WWC3, XPR1, YWHAB, ZBTB38, ZCCHC7, ZFC3H1, ZFP36L1, ZHX3, ZKSCAN1, ZMAT4, ZMYND8, ZNF367, ZSWIM5

Down-regulated or lower (500):
AATF, ABCC1, ABCC2, ABCC3, ABCC4, ABL1, ABR, ACACA, ACTR2, ADAMTS10, ADD1, AGAP1, AGFG1, AGR2, AKAP12, AKAP8L, AKR1B10, AKR1C1, AKR1C2, AKR1C3, ALDH1A1, ALDH2, ALDH3A1, ALDH3B1, ANKRD11,
ANLN, ANP32A, ANP32B, ANXA13, ANXA2, ANXA4, AOPEP, AP3B1, APPBP2, ARFGEF2, ARHGAP1, ARHGAP11B, ARHGAP24, ARID1B, ARID4B, ARMH3, ARSD, ARSL, ASH1L, ASPH, ASPM, ATAD2, ATE1, ATOSA, ATP2A2,
ATP9A, AVL9, AVPI1, B4GALT4, BAIAP2L1, BAZ1B, BAZ2B, BCAS1, BCAS3, BLTP3B, BMPR1A, BMPR1B, BRCA1, BRCA2, C5, CA12, CACNA1D, CACNA2D1, CAMK2D, CASC3, CCAR1, CDC25C, CDC42BPB, CDK12, CDKAL1,
CDR2, CELSR1, CENPF, CENPP, CEP128, CFH, CFLAR, CHD3, CHORDC1, CKAP5, CLIP1, CMIP, CNTN1, CNTNAP3, CNTNAP3B, COX8A, CP, CPEB2, CPLANE1, CPLX2, CREBBP, CSE1L, CSGALNACT1, CTCF, CTNNA1,
CUEDC1, CUL4A, CXCL5, CYB5B, CYBA, CYP4F3, CYRIB, DAPK1, DCDC2, DENND1A, DHDDS, DHRS3, DIAPH3, DIP2B, DIP2C, DLG1, DNAJC5, DNAJC7, DNM1, DNM2, DNPEP, DOCK1, DOCK10, DSCAML1, DSTN,
ECPAS, EEF1D, EFNA5, EGLN1, EHBP1, EIF2S2, EIF3A, ELF3, ELMO1, ENO1, ENOSF1, EPB41L1, ERRFI1, ESYT2, ETFA, ETNK1, EVA1C, EXOC4, EZR, FADS2, FAM168A, FAM222B, FANCI, FASN, FBXO17,
FCGBP, FCHSD2, FGB, FILIP1, FLNB, FNBP4, FOSL1, FOXK2, FRMD3, FTL, GALM, GALNT11, GALNT15, GAPDH, GART, GBE1, GCLC, GCLM, GCNT2, GEN1, GFPT1, GLIS3, GMDS, GNB1, GNE,
GNPDA1, GOLPH3L, GOSR1, GPATCH8, GPC6, GPR135, GPRC5A, GPX2, GRAMD1A, GRAMD1B, GSR, GTF2I, GTF3C2, HACD2, HDGF, HECW1, HELLS, HGD, HIPK2, HMGCS1, HNF1A, HNRNPF, HNRNPL, HNRNPUL1, HP1BP3,
IARS1, IBTK, IGSF11, ILF3, IMMP2L, INO80, IQGAP2, JMJD1C, JPT1, JUP, KANSL1, KDM3B, KIAA0232, KIF11, KIF13A, KIF14, KIF18B, KIFC3, KPNB1, KRCC1, KRT18, KRT7, KRT8, KRT81, LAMB1,
LASP1, LDHA, LDHB, LDLR, LGALS12, LHFPL2, LIMD1, LIMS1, LIN52, LLGL2, LMAN2, LMNA, LOC112694756, LONP2, LPAR1, LPGAT1, LPP, LRP10, LRP8, LTAP1, LUC7L, MAP3K20, MAP4K3, MAP7, MAPK1IP1L,
MCU, MDFIC, MED13, MELK, MGST1, MISP, MKI67, MLLT10, MLPH, MORF4L1, MPRIP, MRPS34, MSI2, MTHFD1L, MTUS1, MUC5AC, MUC5B, MUSK, MVP, MYADM, MYO10, MYO19, MYOF, MZF1, MZT2A,
MZT2B, NAMPT, NCAPD2, NCOA2, NCOA3, NEDD4, NF1, NFAT5, NFE2L2, NFIB, NIPSNAP2, NOP58, NOSTRIN, NPM1, NQO1, NRCAM, NRP1, NSD1, NSD2, NT5C2, NUCKS1, NUMB, NUP160, OGA, OPA3,
OPHN1, OSBPL10, OSGIN2, PAFAH1B1, PAPPA, PATJ, PCDH9, PCDHB16, PCSK6, PDE10A, PDE7A, PDE7B, PDE8A, PDLIM5, PECR, PER2, PFN1, PHACTR4, PHC3, PHF20, PHGDH, PHLPP1, PLCH1, PLEC, PLEKHA6,
POLK, POLR2A, POTEF, PPP1R9A, PPP4R3A, PPP6R2, PRC1, PRKCA, PRPF3, PRPF8, PRR11, PTGES3, PTGR1, PTPN12, PTPRG, PTPRK, PUM2, PUS7, RAB10, RALY, RAPH1, RBFOX3, RBL1, RBM25, RBM33,
RBM39, RBMX, RBPMS, RFWD3, RFX7, RHOA, RHPN2, RICTOR, RILPL1, RIN2, RNASE12, RNF19A, RNF213, RPAP2, RPL30, RPRD2, RPTOR, RRBP1, RUFY1, RUSC2, S100A4, SCD, SCMH1, SDC1, SEC23A,
SEC23IP, SENP6, SEPTIN9, SERPINE1, SETBP1, SETD2, SETD5, SETDB1, SGCD, SH3D19, SHANK2, SHLD1, SHLD2, SHTN1, SIPA1L3, SLC12A2, SLC1A5, SLC22A3, SLC25A21, SLC25A43, SLC36A4, SLC3A2, SLC7A11, SLC7A5, SMC4,
SMG6, SMIM44, SPATS2L, SPIDR, SQSTM1, SRC, SREBF1, SREBF2, SRPK1, SRRM2, SRSF10, SRSF4, ST6GAL2, STAT6, STK32B, SUCLG2, SUGP2, SUPT6H, SYT17, TACC1, TALDO1, TANGO6, TAOK1, TAPBP, TBC1D5,
TBC1D8, TBL1X, TBX18, TCF25, TFPI, THSD4, THSD7A, TK1, TKT, TLK1, TM4SF1, TM4SF20, TM9SF3, TMC5, TMEM156, TMEM87A, TMOD3, TMSB10, TNFRSF1A, TNPO1, TNRC18, TNS3, TOP2A, TOPBP1, TP53,
TP63, TPCN1, TPI1, TPM2, TPX2, TRA2A, TRIP12, TRPC4AP, TRPM7, TSKU, TTC28, TTF1, TUBA1B, TUBA1C, TUBB4B, TXN2, UBA2, UBE2D2, UBE2G1, UBE2K, UBE2R2, UBE3C, UBL4A, UGDH, UNC13B,
UNK, USO1, USP32, USP36, VCP, VDAC2, WAC, WDHD1, WDR62, WNK1, WWOX, WWTR1, XBP1, XPO1, YAP1, YWHAE, YWHAQ, YWHAZ, ZBTB20, ZFAND3, ZNF609, ZNF618, ZNF652, ZRANB3, ZZEF1
